DCPIB
Homo sapiens, Enrichr library LINCS L1000 Chem Pert Consensus Sigs

Set type: genes differentially expressed after treatment with a drug or compound
Resource: https://maayanlab.cloud/sigcom-lincs/#/Download

Up-regulated or higher (246):
ACAA2, ACSL5, ADAM19, ADD3, ADO, AGPS, AGT, AK4, AKAP12, AKAP8, ANP32E, AQP3, ASXL2, AUTS2, AZGP1, BACH2, BAMBI, BATF3, BBOX1, BCHE, BLM, BLMH, CA12, CANT1, CAPN3,
CAPRIN2, CAST, CBR3, CBX1, CCDC51, CCL5, CCNF, CD74, CDC20, CDC25B, CDKN1B, CEMIP2, CH25H, CHD7, CHEK1, CHL1, CHP1, CHST11, CKB, CLC, COG2, COL2A1, COL4A5, COL4A6, CRABP2,
CSAD, CTPS1, CX3CL1, CXCL12, CXCL14, DACH1, DAXX, DDX10, DDX21, DHX30, DIAPH2, DIPK1A, DNAJC12, DPEP1, EDNRA, EFHD1, EGR2, EIF1AY, EIF5, ELAVL1, EPCAM, EPN2, EXOSC4, EXTL2, FABP5,
FBXO21, FGF1, FMO1, FTSJ3, G6PC3, GATAD1, GATM, GBP1, GFAP, GGH, GMPR, GNAI1, GNAL, GNAS, GPM6B, GPR137B, GPR171, GRAMD2B, GSTT2, GZMB, HACD1, HAL, HAS2, HBD, HERC5,
HLA-DRA, HMGCS2, HNRNPA3, HOMER1, HSD11B2, HSP90AA1, HSPA1A, HSPA2, ID1, ID4, IFNG, IFRD2, IL17RB, ISG15, ITPKB, KANK1, KLHL21, KLK10, KLK5, KLK6, KLK7, KLRK1, KRT1, KRT2, KRT23,
KRT5, LARS2, LEF1, LGALS3BP, LPL, LYST, MACF1, MAGEA3, MAOB, MAP2K6, MAP4K4, MAPK13, MARCKS, MAST4, MCUR1, MEIS2, MELK, METTL8, MFAP3L, MFSD12, MKI67, MSX1, MT1F, MT1X, MT2A,
MYH10, NEFH, NES, NFS1, NOLC1, NOP16, NTRK2, NUP62, OXTR, P4HTM, PBX1, PCK2, PCYOX1L, PDE8B, PDGFD, PDZD2, PFAS, PI3, PLAGL2, PLK1, PMP2, PMP22, PODXL, POLG2, POSTN,
PPP2R2B, PRKAR2A, PRKCA, PRUNE2, PSAT1, PSRC1, PTN, PTPRZ1, PUF60, PUM3, PURA, RAP2A, RBMS1, RCAN1, RHOBTB3, RORA, RPS4Y1, RPS6KA1, RRS1, RSAD1, S100A7, S100B, SCGB2A1, SCRIB, SEMA5A,
SERPINE2, SERPINI1, SETD6, SH3GL2, SIGMAR1, SIRT3, SKAP1, SLC1A3, SLC25A13, SLC25A20, SLC27A2, SLC2A1, SLC7A1, SLC7A11, SMARCC1, SNAP25, SNCA, SNCAIP, SORBS1, SPATS2L, SPRED2, SRM, STK10, STXBP2, SUCLG2,
TARBP1, TCTA, TIMM22, TJP2, TOX, TPBG, TPX2, TRAP1, TRIM14, TSR1, TUBA4A, TUBB2A, TUBB2B, TYRP1, UBE2J1, UTP14A, WDR7, WT1, XPO7, ZBTB38, ZNF91

Down-regulated or lower (246):
AAMDC ABCC3 ABHD3 ACAT2 ACKR3 ACSL3 ADGRG6 ADH1B AGR2 ALOX5 AMIGO2 ANXA3 ANXA4 APLP2 APOBEC3G ARHGAP29 ARHGDIB ATF1 ATP2B1 BAX BCL2A1 BGN BIRC3 BMI1 BNIP2
BSG C6 C7 CAV2 CCL2 CCL20 CCNG2 CD14 CD1E CD34 CD40 CD46 CD52 CD55 CD59 CD9 CDCA4 CETN2 CHRNA3 CHST1 CIB1 CITED2 CLEC2B CLEC7A CLGN
COL15A1 COL4A3 CORO1C COX7A1 COX7A2L COXFA4L2 CP CPVL CRIP2 CRISP3 CRKL CSGALNACT1 CSTA CTSD CTSE CXCL8 CXCR4 CYP1B1 CYP4B1 DAPK1 DDIT4 DEPTOR DHCR24 DHCR7 DLD
DMBT1 DPYD DPYSL2 DSE DUSP11 EFEMP1 EFHC2 EFHD2 EPS8 EXT1 F2RL1 F5 FABP6 FADS1 FADS2 FBXO3 FCGR2B FDFT1 FGD6 FGG FMO3 FPR1 FXYD2 FZD6 G0S2
G3BP1 GADD45A GATA6 GCNT3 GLS GLUL GNPTAB GPRC5A GPX3 GRB14 GRN HBP1 HES1 HEXA HMGB2 HMGCS1 HP IDH1 IDI1 IFNGR1 IFT57 IGFBP3 IL1R1 INPP5A INSIG1
IRS1 ITGA4 KCTD12 KDELR3 KLHDC2 KRT13 KRT19 KRT7 LACTB2 LAPTM4A LBP LIMCH1 LITAF LPAR6 LXN LYZ MAFB MAOA MARCO MDK ME1 MECOM MED21 MGP MMP7
MNDA MPZL2 MREG MS4A4A MSMO1 MTMR6 MUC4 NDNF NFATC3 NMU NOTCH3 NPTX2 NRIP1 NRP1 NUPR1 ORM1 OSMR OSR2 OXA1L P3H2 PAK1 PBXIP1 PDLIM4 PID1 PLA1A
PLAC8 PLEKHM1 PLK2 PMEPA1 PON3 PPL PPP1CB PPP1R3C PRR15L PRSS12 PSD3 PTK2B PYCARD RAP1GAP2 RND3 RNPS1 RRAS RSL24D1 S100A8 S100A9 SC5D SCGB1A1 SDC2 SERPINB9 SFTPB
SH3TC1 SLC25A6 SLC34A2 SLC38A1 SLC38A2 SLC38A6 SMPDL3A SPP1 SQLE SRP9 SSBP2 STAB1 STARD13 STOM STS SULT1C2 TAGLN2 TBC1D9 TCN1 TFPI TFRC TGFBI TGM2 THAP12 TIPARP
TM4SF4 TMEM14B TMPRSS4 TNFRSF11B TOGARAM1 TPD52L1 TPSAB1 TPSB2 TRAPPC6A TRIM2 TSC22D2 TSC22D3 TSPAN6 TXNIP TYROBP UAP1 UCP2 UPP1 VSIG4 WFDC2 ZBTB18
